# GSE235066 4 V 1 CISPLATIN HUMAN

Organism: Homo sapiens
Source: Enrichr library RummaGEO DrugPerturbations 2025
Set type: genes differentially expressed after treatment with a drug or compound
Resource: https://rummageo.com/

Up-regulated or higher (1234):
AARS2, ABCA7, ABCB8, ABCD1, ABCD4, ABHD11, ABHD12, ABHD16A, ABHD17A, ABL1, ABT1, ABTB2, ACAD9, ACKR3, ACLY, ACO1, ACO2, ACOT7, ACOT8, ACSF3, ACSS1, ACTG1, ACTN1, ADAM8, ADCY8,
ADRB2, ADRM1, AEN, AFAP1, AFAP1L1, AFAP1L2, AGAP3, AGPAT2, AGRN, AGTRAP, AIFM2, AIMP2, AKAP1, AKAP17A, AKAP8, AKR7A2, AKT1, ALDH16A1, ALDH1A3, ALDH1B1, ALDH4A1, ALG1, ALG12, ALKBH5, ALKBH6,
ALYREF, AMOTL2, AMPD2, ANAPC11, ANAPC5, ANKFY1, ANKLE2, ANKRD54, ANKRD65, ANO1, ANTKMT, ANXA8L1, AP1B1, AP1M1, AP2A1, AP3D1, AP4M1, AP5S1, AP5Z1, APBB1, APOBEC3F, APRT, ARAP1, ARF1, ARFRP1,
ARHGAP23, ARHGAP39, ARHGAP45, ARHGDIA, ARHGEF1, ARHGEF10L, ARHGEF18, ARID1B, ARID3B, ARL4D, ARPC1A, ARPC1B, ARVCF, ASB2, ASPSCR1, ATAD3B, ATG4B, ATG4D, ATG7, ATP13A1, ATP13A2, ATP5F1D, ATP6AP1, ATP6V0C, ATP6V0E2,
B3GALT6, B3GNT7, B4GALNT1, B4GALT7, BAD, BAG3, BAIAP2, BAIAP3, BAK1, BBLN, BCAR1, BCAR3, BCKDHA, BCKDK, BCL2L12, BCL7B, BCR, BICDL2, BID, BIK, BIN1, BIRC5, BLOC1S4, BRAT1, BRD1,
BRME1, BSCL2, BSG, BTBD2, BUB1B-PAK6, C12orf57, C16orf86, C19orf25, C19orf33, C19orf47, C1orf159, C1orf35, C1QTNF1, C2CD4D, C6orf47, CAND2, CAPN10, CAPN15, CAPN2, CARD10, CARD11, CARD19, CARHSP1, CARS2, CASKIN2,
CASTOR2, CASZ1, CAVIN3, CBR1, CC2D1A, CCDC107, CCDC120, CCDC124, CCDC137, CCDC85B, CCDC85C, CCM2, CCND3, CCNF, CCNI, CCNO, CCS, CD81, CD82, CD9, CDAN1, CDC42EP2, CDC42EP4, CDC45, CDCA4,
CDCP1, CDIPT, CDK10, CDK2AP2, CDK9, CDKAL1, CDPF1, CEBPB, CELSR1, CELSR2, CENPM, CENPX, CEP131, CERK, CFAP410, CHAF1A, CHERP, CHFR, CHID1, CHLSN, CHMP1A, CHMP6, CHPF, CHPF2, CHST12,
CIB1, CIMAP1B, CISD3, CKB, CLCN7, CLDN3, CLDN4, CLDN7, CLMB, CLPB, CLPP, CLPTM1L, CLSTN1, CLTB, CMTM3, CNN2, CNNM3, CNPPD1, COG8, COL16A1, COL17A1, COL18A1, COL1A1, COL1A2, COL4A2,
COL6A1, COL9A2, COLGALT1, COMMD5, COMMD9, COMT, COPS9, COQ4, COQ8A, COQ8B, CORO1B, CORO7-PAM16, COTL1, COX14, COX19, COX5B, COX6A1, CPSF1, CPTP, CREB3L4, CRELD2, CRIP2, CROCC, CSF1, CSF2,
CSF3, CSK, CSNK1E, CSNK1G2, CSRNP1, CST3, CSTB, CSTPP1, CTDP1, CTNNBIP1, CTSF, CTU2, CUL9, CUTA, CYB561, CYB561A3, CYBA, CYFIP1, CYGB, CYREN, D2HGDH, DAG1, DBN1, DBNL, DDA1,
DDAH2, DDX51, DEAF1, DECR2, DEF8, DENND3, DGAT1, DGCR2, DHFR, DHRS1, DHRS11, DHRS13, DHX30, DHX37, DIDO1, DISP2, DKK3, DLL1, DMAC2, DMAP1, DNAJA3, DNAJB1, DNAJB12, DNPEP, DNPH1,
DOCK6, DOHH, DOK4, DOK7, DOT1L, DPEP3, DPH2, DPM3, DPP7, DPP9, DPYSL2, DRAP1, DRC4, DTD1, DTX2, DTYMK, DUS1L, DUSP14, DUSP2, DUSP3, DVL1, DVL2, DYNLRB1, E2F4, E4F1,
ECE1, ECH1, ECHS1, ECI1, EEF1D, EFHD2, EFNB1, EGLN2, EHD1, EHD2, EHD4, EHMT1, EHMT2, EIF2B1, EIF4EBP1, EIPR1, ELAC2, ELL, EMC6, EMILIN2, ENDOG, ENGASE, EPHB4, EPHB6, EPN1,
EPN3, EPOR, EPPK1, EPS8L2, ERCC1, ESPN, ESRRA, ESS2, ETFB, ETS2, EVA1B, EWSR1, EXOSC5, EXT1, EZR, FAAP100, FAAP20, FAM110A, FAM131C, FAM171A2, FAM234A, FAM3A, FAM53C, FANCA, FASN,
FASTK, FASTKD4, FBLN1, FBXO31, FBXW5, FDXR, FEM1C, FEN1, FHIP2B, FJX1, FKBP8, FLOT2, FOSL2, FOXK1, FOXK2, FOXRED1, FRMD8, FSCN1, FTSJ1, FURIN, FZR1, G0S2, GAK, GALK1, GALT,
GAS2L1, GAS6, GATAD2A, GATD3, GCC1, GCDH, GEMIN7, GET3, GET4, GFPT2, GIPC1, GLMP, GMEB2, GNA12, GNB2, GNG4, GPAA1, GPAT2, GPC1, GPNMB, GPS1, GPT2, GPX1, GRAMD4, GRB10,
GRB2, GRHPR, GRIN2D, GRIN3B, GRK2, GRN, GSN, GSTT2B, GTPBP3, GUK1, H1-0, H1-10, H1-3, H1-4, H2AC19, H4C15, HACL2, HAGH, HAGHL, HAUS5, HCFC1, HDAC11, HDAC4, HDHD5, HEPHL1,
HIGD2A, HIP1R, HLA-E, HMG20B, HOOK2, HPS1, HRAS, HS6ST1, HSF1, HSPA5, HSPBP1, HYAL2, ICAM2, ID1, ID3, IDH2, IER2, IER5L, IFRD2, IFT140, IGFBP4, IGHMBP2, IGSF9, IKBKG, IL15RA,
IL17RA, IL17RC, IL1RN, IMP4, IMPA2, INAVA, ING5, INKA1, INTS1, INTS11, IRAK1, IRAK2, IRGQ, ISG20, ISYNA1, ITGB4, ITGB5, ITM2C, ITPK1, JDP2, JMJD7, JOSD2, JTB, JUN, KANK2,
KCNG1, KCNN4, KCTD13, KCTD5, KDF1, KEAP1, KIAA2013, KIF18B, KIF22, KIFC3, KLC1, KLC3, KLHL21, KLHL25, KMT5C, KPTN, KREMEN2, KRT6A, KRT6B, KRT7, KRT8, KRT80, L1CAM, LAGE3, LAMA5,
LAMB3, LAMC2, LAMTOR2, LAMTOR4, LAPTM5, LARP6, LBHD1, LDLR, LDOC1, LEMD2, LETM1, LGALS3BP, LHFPL3, LIMD2, LIME1, LIN37, LLGL2, LMAN2, LMF2, LMNA, LMNB2, LMNTD2, LOC102724560, LONP1, LOXL2,
LPAR2, LPCAT1, LRCH4, LRP10, LRP3, LRP5, LRPAP1, LRRC41, LRRC47, LRRC61, LRRC8A, LSR, LTB, LTBP3, LTBR, LYPLA2, LZTR1, LZTS2, LZTS3, MACROH2A1, MACROH2A2, MAEA, MAFG, MAGED1, MALL,
MANBAL, MANEAL, MAP2K3, MAP3K11, MAP3K14, MAP3K3, MAP4K2, MAPK8IP1, MARVELD3, MAU2, MAZ, MCAT, MCM5, MCRIP1, MCRIP2, MDFI, MDH2, MDK, MEAK7, MECR, MED15, MED16, MED22, MED24, MED26,
MED29, MELTF, MESP1, METRNL, MFN2, MFSD12, MGAT5B, MGLL, MICALL2, MIDN, MISP, MKNK2, MLST8, MMAB, MMP9, MOGAT1, MOGS, MPRIP, MPST, MRC2, MRI1, MROH1, MROH6, MRPL11, MRPL38,
MRPL4, MRPL43, MRPL52, MRPS11, MRPS26, MRPS34, MRPS7, MSRB1, MT1F, MT2A, MTG1, MTG2, MTSS1, MUC5AC, MVP, MXD3, MYC, MYH14, MYH9, MYO1E, MZT2A, MZT2B, NAA60, NACAD, NADK,
NADSYN1, NAGLU, NAGPA, NAGS, NAPRT, NCK2, NCKAP5L, NCLN, NCOR2, NDOR1, NDRG1, NDUFA11, NDUFAF8, NDUFB7, NDUFS6, NDUFS7, NDUFS8, NDUFV1, NECTIN2, NEDD9, NEK6, NELFA, NF2, NFKB1, NFKBIA,
NFYC, NGEF, NHERF1, NHERF2, NHP2, NICOL1, NID1, NINJ1, NLRX1, NME1-NME2, NME2, NME3, NOC2L, NOC4L, NOTCH1, NOTCH3, NOXA1, NPLOC4, NPPC, NPRL3, NR1H2, NR2F6, NSMCE1, NSMCE3, NSUN5,
NTHL1, NUAK2, NUBP2, NUDT14, NUDT8, NUMA1, NUMBL, NUP210, OAF, OAZ1, OGFOD2, OGFOD3, OGFR, OGG1, ORAI1, ORAI2, OSBP2, OSBPL10, OTUB1, OVOL1, P3H4, P4HA2, PACS2, PACSIN2, PACSIN3,
PADI2, PAGR1, PAM16, PANK4, PBXIP1, PCED1A, PCIF1, PCSK1N, PCSK7, PDGFB, PDIA4, PDIA6, PDLIM4, PDLIM7, PDXK, PDZD2, PEDS1, PEDS1-UBE2V1, PEPD, PFAS, PFKFB3, PFKL, PFKP, PGAM5, PGF,
PGP, PHC2, PHLDA2, PHPT1, PHRF1, PIDD1, PIEZO1, PIGQ, PIM3, PINK1, PIP5K1C, PISD, PITX1, PKP3, PLAT, PLAU, PLAUR, PLCXD1, PLD3, PLEC, PLEKHF1, PLEKHG4B, PLEKHG5, PLEKHH3, PLEKHM1,
PLIN3, PLK3, PLPP2, PLTP, PLXNA1, PLXNA3, PLXNB2, PML, PMPCA, PODXL, POLGARF, POLR2E, POLR2I, POLR2L, POLR3H, POMGNT2, POTEF, PPAN-P2RY11, PPIL2, PPL, PPM1F, PPP1R14B, PPP1R16A, PPP1R26, PPP1R3F,
PPP2R3B, PPP3CA, PPP4C, PPP6R2, PRDX2, PRKRIP1, PRMT2, PRR7, PRRX2, PRXL2B, PSMA7, PSMB10, PSMB9, PSMD11, PSMF1, PTBP1, PTGDR2, PTGES, PTK2B, PTK6, PTOV1, PTPRF, PTPRS, PTPRU, PTTG1IP,
PUM1, PUS1, PUSL1, PWP2, PWWP2B, PXDN, PXMP2, PYCR2, PYGB, QTRT1, R3HDM4, RAB11FIP3, RAB17, RAB43, RAB4B, RABAC1, RABL6, RAC2, RAD23A, RALGDS, RALY, RASA3, RASIP1, RASSF1, RAVER1,
RBCK1, RBM14-RBM4, RBM15B, RBM38, RBM42, RCC2, RDH13, RECQL4, REEP4, RELT, REPIN1, RETREG3, REX1BD, RFLNA, RFTN1, RFX2, RGS12, RGS19, RGS3, RHBDD2, RHBDD3, RHBDF1, RHOD, RHOF, RHOT2,
RHOV, RIN3, RIOX1, RIPK4, RNASE12, RNASE7, RNASEH1, RNASEH2A, RNASEH2C, RNASEK, RNF114, RNF126, RNF166, RNF187, RNF220, RNPEPL1, RNPS1, ROMO1, RORA, RPL35, RPLP1, RPLP2, RPP21, RPS19, RPS19BP1,
RPS28, RPS6KA2, RPTOR, RPUSD2, RRAGA, RRAS, RTF2, RTKN, RUNDC1, RUSC1, RUVBL2, RXRA, S100A9, SAC3D1, SALL1, SAMD11, SAMD4B, SAPCD2, SART1, SBK1, SBNO2, SCAMP3, SCAND1, SCARA3, SCARF2,
SCO2, SCRIB, SCRN2, SCYL1, SDC1, SEC13, SEC16A, SEMA4D, SERF2, SERINC2, SERPINE1, SESN2, SFI1, SFXN5, SGSH, SGSM3, SGTA, SH2D3A, SH3BP4, SH3GLB2, SH3TC1, SHFL, SHISA5, SHKBP1, SHROOM1,
SIGIRR, SIM2, SIPA1, SIPA1L3, SIVA1, SLA2, SLC10A3, SLC12A7, SLC12A9, SLC16A3, SLC19A1, SLC1A5, SLC25A22, SLC25A25, SLC25A39, SLC25A6, SLC2A1, SLC2A6, SLC2A8, SLC35A2, SLC35H1, SLC38A10, SLC39A13, SLC39A14, SLC39A4,
SLC3A2, SLC43A2, SLC4A2, SLC4A3, SLC66A2, SLC68A1, SLC75A1, SLC7A5, SLCO3A1, SLCO4A1, SLX1A, SLX9, SMARCA4, SMIM44, SMOX, SMPD4, SMTN, SNAP47, SNAPC2, SNN, SNPH, SNRPB, SNTA1, SNX15, SNX9,
SOCS3, SORD, SPACA9, SPATA2, SPATA20, SPIDR, SPINT2, SPNS1, SPNS2, SPPL2A, SPPL2B, SPRR1A, SPRR2A, SPSB1, SPSB3, SQSTM1, SREBF1, SRMS, SRRT, SSU72, ST14, ST3GAL2, ST3GAL4, ST6GALNAC6, STEAP3,
STK10, STK11, STK25, STK39, STK40, STMN3, STOML1, STRN4, STXBP2, SULF2, SUMF2, SUN1, SUN2, SURF2, SURF4, SURF6, SUSD3, SUV39H1, SYNGR2, SYTL1, TACSTD2, TAPBP, TARBP2, TAX1BP3, TBC1D10A,
TBC1D2, TBC1D8, TBCB, TBCC, TBCD, TBL3, TEDC1, TELO2, TEN1, TEPSIN, TFDP1, TGFB1I1, TGM2, THAP11, THAP3, THAP4, THAP7, THBD, THEM6, THOP1, TIAM1, TICAM1, TIMM13, TIMM29, TIMM50,
TINAGL1, TK1, TKFC, TLE1, TMC6, TMED1, TMED4, TMEM102, TMEM109, TMEM11, TMEM129, TMEM132A, TMEM134, TMEM161A, TMEM177, TMEM184B, TMEM191B, TMEM201, TMEM203, TMEM205, TMEM208, TMEM238, TMEM25, TMEM250, TMEM259,
TMEM44, TMEM9, TMEM98, TMSB4X, TMUB1, TMUB2, TNFAIP1, TNFAIP3, TNFRSF10B, TNFRSF12A, TNIP2, TOLLIP, TOMM40, TOP3B, TOR4A, TP53I11, TP53I13, TPD52L2, TPGS1, TRABD, TRAF7, TRAPPC12, TRAPPC5, TRAPPC6A, TRIM11,
TRIM27, TRIM32, TRIM8, TRIOBP, TRIP6, TRMT112, TRMT61A, TRPC4AP, TRPM2, TRPM4, TSC2, TSEN34, TSEN54, TSPAN14, TSPAN17, TSPAN4, TSPO, TSR3, TTC7B, TTLL12, TTYH3, TUBA1A, TUBB2A, TUBB4B, TUBB6,
TUBGCP2, TWF2, TXNRD2, TYK2, UBAC1, UBE2J2, UBE2S, UBL4A, UBXN11, UCKL1, UHRF1, UNC5A, UNC93B1, UPF1, UPK3BL1, UPP1, UQCC3, UQCC4, UQCR10, UQCRQ, URGCP, UROD, USP20, USP36, VAC14,
VAV2, VCL, VDAC2, VEGFA, VPS37B, VPS51, VSTM2L, VWA1, WARS1, WDR18, WDR45B, WDR55, WDR83, WDR90, WFS1, WIPI2, WNT10A, WNT5B, WNT7A, WRAP73, WRNIP1, WWP2, XDH, XYLT2, YIF1B,
YTHDF1, ZBED1, ZBED4, ZBTB45, ZBTB48, ZBTB7B, ZC3H12A, ZDHHC12, ZDHHC18, ZDHHC24, ZER1, ZFP41, ZFP64, ZFPL1, ZFPM1, ZFYVE19, ZFYVE27, ZMYND19, ZNF574, ZNF668, ZNF696, ZNF707, ZNF71, ZNF74, ZNF746,
ZNF76, ZNF783, ZNF837, ZNHIT2, ZNRD2, ZNRF1, ZSCAN25, ZSWIM4, ZXDC

Down-regulated or lower (1786):
AAGAB, AAK1, ABCA5, ABCB7, ABCD3, ABHD10, ABHD5, ABI2, ABL2, ABLIM1, ABRAXAS2, ACADM, ACSL4, ACTL6A, ACTR2, ADAM22, ADAM9, ADAMTS6, ADD3, ADGRG6, ADGRL2, ADIPOR2, ADNP, ADNP2, AEBP2,
AFDN, AFF1, AFF4, AFG2A, AFTPH, AGL, AGO3, AGPS, AHCTF1, AHCYL1, AHI1, AIDA, AIMP1, AKAP11, AKAP5, AKAP9, AKIRIN1, AKT3, ALCAM, ALDH3A2, ALG10B, ALG11, ALG13, ALG9, ALKBH8,
ALMS1, AMER1, ANKHD1, ANKIB1, ANKRD1, ANKRD12, ANKRD17, ANKRD18A, ANKRD18B, ANKRD26, ANKRD28, ANKRD40, ANKRD50, ANLN, ANO6, ANP32A, ANP32B, ANTXR1, ANXA1, ANXA3, AP1G1, AP3B1, AP3M1, APAF1, APIP,
APOOL, APPL1, AQR, AREG, ARFGEF1, ARHGAP21, ARHGAP42, ARHGAP5, ARHGEF12, ARID2, ARID4A, ARID4B, ARIH1, ARL13B, ARL4A, ARL8B, ARMCX2, ARMCX4, ARPC3, ARTN, AS3MT, ASAH2B, ASCC1, ASCC3, ASDURF,
ASH1L, ASNS, ASPM, ASTN2, ASXL2, ATAD1, ATAD2, ATF6, ATF7IP2, ATG2B, ATG3, ATL1, ATL2, ATM, ATMIN, ATOSA, ATP11B, ATP11C, ATP13A3, ATP1B1, ATP2A2, ATP2B1, ATP2C1, ATP5PB, ATP6V1D,
ATP7A, ATRX, AVL9, B3GALNT2, B4GALT1, B4GALT5, BACE1, BARX2, BAZ1A, BAZ1B, BAZ2B, BBS7, BBX, BCL11B, BCL2, BCL2L2, BCLAF1, BDP1, BIRC3, BIRC6, BLM, BLOC1S6, BLTP1, BLTP3B, BMP2K,
BMPR1A, BMPR2, BOD1L1, BORA, BPTF, BRAF, BRCA1, BRD10, BRD7, BRI3BP, BRIP1, BRIX1, BRMS1L, BRWD3, BTBD10, BTBD7, BTN3A3, BUB1B, C1orf74, C22orf23, C2CD5, CACUL1, CALD1, CALM1, CALU,
CAMSAP2, CAND1, CANX, CAPN7, CAPRIN1, CAPRIN2, CARMIL1, CASP4, CASP8AP2, CAV1, CBL, CBX1, CBX5, CCAR1, CCDC112, CCDC14, CCDC18, CCDC186, CCDC47, CCDC59, CCDC6, CCDC66, CCDC77, CCDC88A, CCL13,
CCNB1IP1, CCNG1, CCNH, CCNI, CCNK, CCNT1, CCNT2, CCNYL1, CCPG1, CCT2, CCT4, CCT6A, CCT8, CCZ1B, CD109, CD24, CD2AP, CD44, CD55, CD59, CDC16, CDC27, CDC40, CDC42BPA, CDC42EP3,
CDC42SE1, CDC5L, CDH2, CDK12, CDK19, CDK6, CDK7, CDK8, CDKL5, CDKN1B, CDV3, CEBPZ, CEMIP2, CENPC, CENPE, CENPF, CENPI, CENPN, CENPU, CEP135, CEP152, CEP162, CEP170, CEP192, CEP290,
CEP295, CEP350, CEP55, CEP57, CEP63, CEP76, CEP78, CEP95, CEP97, CERT1, CFAP36, CFAP44, CFAP68, CFH, CHAMP1, CHD1, CHD7, CHD9, CHEK1, CHMP4B, CHMP5, CHORDC1, CHST11, CHSY1, CHUK,
CIP2A, CIRSR, CITED2, CKAP2L, CLCN3, CLDN1, CLEC2D, CLIP1, CLNS1A, CLOCK, CLPX, CLSPN, CMIP, CMTM6, CNN3, CNOT10, CNOT2, CNOT6, CNOT6L, CNOT9, CNTLN, CNTNAP2, CNTRL, COL12A1, COLEC11,
COPB1, COPG2, COPS2, COPS3, COX18, CPLANE1, CPSF2, CPSF3, CRACD, CRIM1, CRYBG1, CRYBG3, CSDE1, CSNK1G1, CSNK2A2, CSPP1, CSRNP2, CSTF3, CTDSPL, CTNNAL1, CTNNB1, CTR9, CTSC, CUL3, CUL4B,
CWC27, CWF19L2, CYBRD1, DAAM1, DAND5, DBF4, DBT, DCAF13, DCP2, DCTN6, DDAH1, DDI2, DDIAS, DDX1, DDX17, DDX18, DDX46, DDX50, DDX56, DDX6, DECR1, DENND11, DENND4A, DENND4C, DENND6A,
DEPDC7, DGKH, DHFR, DHX15, DHX29, DHX33, DHX36, DHX40, DHX57, DHX9, DIAPH3, DICER1, DIS3, DLG1, DLGAP5, DMTF1, DMXL1, DMXL2, DNA2, DNAJA1, DNAJC10, DNAJC13, DNAJC2, DNAJC21, DNAJC24,
DNAJC25, DNAJC5, DNAJC7, DNAL1, DNM1L, DOCK11, DONSON, DPEP2, DPH5, DPP8, DPYSL3, DRAM2, DSC3, DSCAM, DSCC1, DSEL, DST, DUSP16, DUSP4, DYNC1I2, DYNC2H1, DYNLL2, DYRK1A, DZIP1, E2F3,
EAF1, EBAG9, ECT2, EEA1, EEF1B2, EFCAB7, EFEMP1, EHBP1, EHF, EIF2A, EIF2AK2, EIF2S2, EIF2S3, EIF3A, EIF3E, EIF3H, EIF3J, EIF3M, EIF4A2, EIF4B, EIF4EBP2, EIF4G2, EIF5, EIF5B, ELAVL2,
ELK4, ELL2, ELOC, ELOF1, ELOVL5, ELOVL6, ELP2, EMC2, EML4, EMP1, EMSY, ENAH, ENC1, ENTPD1, ENTPD7, EP400, EPB41, EPC1, EPC2, EPGN, EPHA4, EPRS1, EPS15, EPS8, ERAP1,
ERAP2, ERBIN, ERC2, ERCC4, ERCC6L, ERGIC2, ERH, ERLEC1, ERLIN2, ERRFI1, ERVMER34-1, ESCO1, ESD, ESF1, ESRP1, ETF1, ETS1, ETV3, EXOSC9, EZH2, F3, FAM111A, FAM111B, FAM120A, FAM133B,
FAM13B, FAM171B, FAM184A, FAM20B, FAM220A, FAM76A, FANCD2, FARSB, FAT1, FBXO11, FBXW2, FCF1, FER, FERMT1, FERMT2, FERRY3, FEZ2, FGD4, FGD6, FHDC1, FIGN, FIGNL1, FILIP1L, FKBP14, FKBP1A,
FKTN, FLRT2, FLRT3, FLVCR1, FMN1, FMNL2, FMR1, FNBP1L, FNBP4, FNDC3A, FNIP1, FOXC1, FOXO1, FRK, FRMD3, FRYL, FSIP2, FSTL1, FUBP1, FUT9, FXR1, FYTTD1, GABARAPL1, GABPB2, GALNT1,
GALNT15, GAN, GATAD1, GATAD2B, GCC2, GCLC, GCSH, GDA, GDF11, GDI2, GDNF, GDPD1, GFM1, GFM2, GFPT1, GGNBP2, GJA1, GJD3, GK5, GMPS, GNAQ, GNB4, GNL3, GNPTAB, GOLGA4,
GOLGA6L9, GOLGB1, GOLIM4, GOPC, GPALPP1, GPAM, GPATCH11, GPATCH2, GPATCH2L, GPBP1, GPR107, GPR137C, GPR85, GPX8, GREB1L, GRID1, GSK3B, GSPT1, GSTCD, GTF2A1, GTF2F2, GTF3C3, GTF3C4, GTPBP4, GYG1,
H4C15, HACD2, HACD4, HAPSTR1, HAT1, HAUS1, HAUS2, HAUS6, HDAC2, HDDC2, HDGFL3, HDHD2, HEATR5A, HECTD1, HERC4, HIPK1, HIPK2, HIVEP1, HMCN1, HMGA2, HMGB3, HMGCS1, HMGN4, HMGN5, HMGXB4,
HMMR, HNMT, HNRNPA1, HNRNPA2B1, HNRNPA3, HNRNPD, HNRNPDL, HNRNPH1, HNRNPH3, HNRNPR, HNRNPUL2, HOMER1, HOOK1, HOXA1, HOXA5, HPS5, HPSE, HS2ST1, HSD17B4, HSDL2, HSP90AA1, HSP90B1, HSPA14, HSPA4, HSPA9,
HSPD1, HSPE1, HSPH1, HTATSF1, IARS1, IARS2, IBTK, ICE1, IFI16, IFI44, IFI44L, IFNAR2, IFT81, IFTAP, IGFBPL1, IKZF2, IKZF3, IL13RA1, IL18, IL1A, IL33R, IL7R, IMPACT, INSYN2B, INTS13,
INTS6L, INTS8, INTU, IPCEF1, IPO5, IPO7, IPO8, IQGAP1, IRAK4, IREB2, IRF2BP2, ITCH, ITGA2, ITGA6, ITGAV, ITGB1, ITPR2, ITPRID2, ITSN1, JADE3, JCAD, JMJD1C, JMY, JOSD1, JRKL,
KANSL1L, KAT6A, KATNAL1, KBTBD2, KCNK2, KCTD1, KCTD12, KCTD3, KCTD9, KDM1B, KDM7A, KHDC4, KIAA0232, KIAA0586, KIAA1671, KIDINS220, KIF11, KIF13A, KIF14, KIF1B, KIF20B, KIF21A, KIF23, KIF27, KIF2A,
KIF3A, KIF5B, KIFAP3, KIN, KITLG, KLF12, KLF9, KLHDC10, KLHL23, KLHL5, KLHL9, KMT2A, KMT2C, KMT2E, KNL1, KNTC1, KPNA4, KPNB1, KRABD5, KRCC1, KRR1, KTN1, L2HGDH, L3MBTL3, LARP1B,
LARP4, LARP7, LARS1, LCA5, LDHB, LGALS8, LIMA1, LIN9, LLPH, LMAN1, LMNB1, LMO4, LMO7, LNPEP, LPGAT1, LPL, LRIF1, LRP6, LRPPRC, LRRC4, LRRCC1, LRRFIP1, LRRFIP2, LRRK1, LSM14B,
LSM8, LTA4H, LTV1, LUC7L2, LUC7L3, LYSMD1, LZIC, MACF1, MACO1, MALT1, MAML2, MAN1A2, MAN2A1, MAP3K20, MAP4K5, MAP7D3, MAP9, MAPDA, MAPK6, MAPK8, MAPRE1, MARCHF6, MARF1, MASTL, MATR3,
MBD4, MBTD1, MCCC2, MCFD2, MCL1, MCM8, MCUR1, MDM2, MDN1, MED12, MED13, MED13L, MED14, MEGF9, MEIS2, MELK, MEST, METAP1, METAP2, MEX3A, MEX3C, MFHAS1, MFN1, MGA, MGAT5,
MIA3, MIB1, MIER3, MIS18BP1, MIX23, MLH3, MLLT10, MMADHC, MMGT1, MMP16, MMS22L, MNAT1, MND1, MNS1, MOB1B, MOB4, MOCS2, MORC4, MORF4L1, MOSMO, MPHOSPH10, MPHOSPH8, MPPED2, MPZ, MRE11,
MRFAP1L1, MRPL1, MRPL3, MRPL30, MRPL35, MRPL47, MSANTD3-TMEFF1, MSANTD4, MSH3, MSI2, MSL1, MTDH, MTF2, MTFR1, MTHFD2, MTIF2, MTNAP1, MTPN, MTR, MTREX, MTRF1L, MTURN, MTX2, MTX3, MUC13,
MYB, MYCBP, MYCBP2, MYSM1, NAA15, NAA20, NAA25, NAA35, NAB1, NACA, NADK2, NAF1, NAIP, NAP1L1, NARS1, NCBP3, NCKAP1, NCOA4, NDC1, NDC80, NDUFA12, NDUFS1, NDUFV2, NECTIN3, NEDD4,
NEK1, NEK2, NEMF, NEMP1, NES, NETO1, NEXN, NF1, NFE2L3, NFIB, NFXL1, NFYA, NFYB, NIFK, NIN, NIPBL, NKAPD1, NKRF, NKTR, NLK, NMNAT3, NOC3L, NOL11, NOL8, NOP58,
NPAT, NPM1, NPR2, NR3C1, NRAS, NRDC, NREP, NRIP1, NSA2, NSD3, NSRP1, NUAK1, NUB1, NUCB2, NUCKS1, NUDCD1, NUDT15, NUDT21, NUF2, NUFIP1, NUFIP2, NUP107, NUP133, NUP153, NUP155,
NUP160, NUP35, NUP43, NUP50, NUP54, NUS1, NUSAP1, OCIAD1, OCRL, ODR4, OGA, OGT, OLA1, ONECUT2, OPHN1, OR4F17, OR9H1, ORC5, OSBPL11, OSBPL8, OSBPL9, OTUD3, OTUD4, OTUD7B, OTULINL,
OXCT1, OXGR1, OXR1, OXSR1, PABIR2, PABPC1, PABPC4, PACRGL, PAFAH1B1, PAICS, PAIP1, PAK1IP1, PALB2, PALS1, PALS2, PAN3, PANK3, PAPOLA, PARP8, PATL1, PBDC1, PBRM1, PBX1, PBX2, PCBP2,
PCDH7, PCDHB11, PCDHB16, PCF11, PCM1, PCNA, PCNX1, PCNX4, PDCD10, PDE4B, PDE5A, PDE7A, PDGFC, PDIA3, PDS5A, PDS5B, PEAK1, PEG10, PELI2, PEX26, PFKFB2, PFN2, PGAP1, PGGT1B, PHAX,
PHC3, PHF10, PHF14, PHF20, PHF20L1, PHF3, PHIP, PICALM, PIGU, PIK3C2A, PIK3CA, PIK3R1, PIK3R3, PIKFYVE, PIP4K2A, PKN2, PKP4, PLA2G7, PLAA, PLCXD2, PLEKHA2, PLEKHA5, PLRG1, PLS3, PMPCB,
PNN, POGLUT1, POGLUT2, POGLUT3, POGZ, POLE2, POLG2, POLK, POLR2B, POT1, POU2F1, PPA1, PPFIBP1, PPHLN1, PPID, PPIG, PPIL1, PPIL3, PPIL4, PPIP5K2, PPM1A, PPP1CC, PPP1R12A, PPP1R8, PPP2CB,
PPP2R2A, PPP2R3A, PPP2R5E, PPP3CA, PPP3CB, PPP3R1, PPP4R3A, PPP6C, PPP6R3, PPTC7, PPWD1, PRCP, PRDM2, PRDX5, PRELID3A, PRELID3B, PREPL, PRIM1, PRKAB2, PRKAR2A, PRKD3, PRKDC, PRLR, PROC, PROSER1,
PRP4K, PRPF38A, PRPF38B, PRPF40A, PRPS1L1, PRR11, PRR14L, PRRC1, PRRC2C, PRTFDC1, PSIP1, PSMA1, PSMA4, PSMC6, PSMD12, PSMD6, PSME4, PSMG1, PTAR1, PTBP3, PTEN, PTGES3, PTPN11, PTPN12, PTPN13,
PTPN14, PTPN2, PTPN4, PTPRJ, PTPRR, PUM2, PUM3, PURB, PUS3, PUS7L, PWP1, PYGO1, QSER1, QSOX2, QTRT2, R3HDM1, RAB11A, RAB11FIP2, RAB12, RAB2B, RAB30, RAB31, RAB33B, RAB3B, RAB3GAP1,
RAB3IP, RABEP1, RABGGTB, RAD17, RAD21, RAD23B, RAD50, RAD51AP1, RALGAPA1, RALGAPB, RALGPS2, RANBP2, RANBP9, RAP1A, RAP1GDS1, RAP2C, RAPGEF2, RAPGEF5, RAPGEF6, RAPH1, RARS1, RASAL2, RASSF3, RAVER2, RB1CC1,
RBAK-RBAKDN, RBBP4, RBBP5, RBBP6, RBBP8, RBFOX2, RBM12, RBM22, RBM25, RBM26, RBM27, RBM33, RBM39, RBM41, RBM43, RBMS1, RBMX, RBMX2, RBPJ, RC3H2, RCN1, RCOR1, RDX, REL, REPS1,
RESF1, REST, REV3L, RFX3, RFX7, RGPD6, RHOBTB3, RHOQ, RIC8B, RICTOR, RIGI, RINT1, RIOK2, RLF, RMND5A, RMP24, RMP64, RNASE1, RNF103, RNF103-CHMP3, RNF139, RNF145, RNF152, RNF169, RNF182,
RNF38, RNF44, RNMT, ROCK1, ROCK2, RPAP2, RPAP3, RPE, RPF1, RPL17-C18orf32, RPL21, RPL22, RPL22L1, RPL30, RPL36A, RPL39, RPL5, RPL7, RPL7L1, RPL9, RPRD1A, RPRD2, RPS12, RPS13, RPS20,
RPS23, RPS24, RPS27A, RPS3A, RRAD, RRAGC, RRAS2, RRM1, RRP15, RSBN1L, RSF1, RSL1D1, RSRC2, RTF1, RTN3, RTN4, RTRAF, RUFY2, RWDD1, RWDD2B, RXYLT1, RYBP, RYK, S100PBP, SAAL1,
SACM1L, SACS, SAMD12, SAMD9, SAMD9L, SANBR, SAR1A, SASS6, SATL1, SAXO6, SBDS, SBNO1, SC5D, SCAF11, SCAF8, SCGB3A2, SCRN3, SCYL2, SDAD1, SEC11A, SEC22B, SEC24B, SEC62, SEC63, SECISBP2L,
SELENOI, SEMA3A, SENP1, SENP2, SENP5, SENP6, SEPTIN11, SERBP1, SERPINA2, SERPINB7, SERTAD4, SESTD1, SET, SETD1B, SETD2, SETD7, SETX, SF3B1, SFT2D2, SGO1, SGO2, SH3GLB1, SHLD2, SHOC2, SHPRH,
SHTN1, SIK2, SIRT1, SKA2, SKAP2, SKI, SKIC3, SLC12A6, SLC16A7, SLC19A1, SLC25A15, SLC25A16, SLC25A2, SLC25A21, SLC25A30, SLC26A2, SLC27A2, SLC30A6, SLC35A1, SLC35B4, SLC35D1, SLC38A1, SLC39A6, SLC4A7, SLC5A3,
SLC7A11, SLC7A2, SLC7A6, SLC8A1, SLF1, SLFN12, SLFN5, SLK, SLTM, SLU7, SMAD2, SMAP1, SMARCA5, SMARCAD1, SMC3, SMC4, SMC6, SMCHD1, SMG1, SMIM13, SMIM15, SMNDC1, SMU1, SMURF2, SNRPB2,
SNRPD2, SNRPF, SNX12, SNX16, SNX18, SNX5, SOAT1, SOCS4, SON, SOS1, SP3, SP4, SPAG9, SPATS2, SPDL1, SPG11, SPICE1, SPIRE1, SPRED1, SPRING1, SRBD1, SREK1, SRFBP1, SRP19, SRP72,
SRPK1, SRPK2, SRSF1, SRSF6, SS18L1, SSB, SSBP1, SSH2, SSX2IP, ST13, STAG2, STAM, STAM2, STAT1, STAU2, STIL, STK17B, STK26, STK38, STK38L, STK39, STON2, STRN, STRN3, STT3B,
STX12, STX17, SUB1, SUCO, SUDS3, SUGT1, SUPT16H, SUV39H2, SYCP2, SYF2, SYNCRIP, SYNGAP1, SYNJ2BP, TAB2, TAF1, TAF11, TAF13, TAF15, TAF1A, TAF1D, TAF2, TAF4, TAF5L, TAF7, TAF9,
TAOK1, TARDBP, TARS1, TASOR, TASOR2, TAX1BP1, TBC1D15, TBC1D8B, TC2N, TCAF1, TCF12, TCP1, TDG, TDRD3, TEAD1, TENT4B, TERF1, TET2, TET3, TEX10, TEX15, TFCP2, TFDP2, TFPI2, TFRC,
THAP12, THBS1, THNSL1, THOC1, THOC2, THUMPD1, THUMPD3, TIAL1, TIGD2, TIMP2, TIPARP, TIPIN, TIPRL, TLK1, TLK2, TLR4, TMCC1, TMEM156, TMEM212, TMEM237, TMEM245, TMEM65, TMF1, TMLHE, TMOD2,
TMPO, TMPRSS11D, TMTC2, TMX3, TNIK, TNKS2, TNPO1, TNRC6A, TOMM20, TOMM70, TOP1, TOP2A, TOP2B, TOPBP1, TOPORS, TOR1AIP2, TPM1, TPM4, TPMT, TPP2, TPR, TPT1, TRA2A, TRA2B, TRAF6,
TRAK2, TRAPPC13, TRAPPC8, TRIM24, TRIM33, TRIM37, TRIM44, TRIO, TRIP11, TRIP12, TRMT6, TRPA1, TRPM7, TSLIG3B, TSPAN6, TTC17, TTC3, TTC39C, TTF1, TTLL7, TUG1, TUT4, TUT7, TVP23B, TXNDC16,
TXNRD1, TYW3, U2SURP, UACA, UBA2, UBA3, UBE2B, UBE2E1, UBE2E3, UBE2K, UBE2Q1, UBE2R2, UBE2V1, UBE3A, UBN2, UBP1, UBQLN1, UBR1, UBR3, UBR5, UBXN2B, UBXN7, UBXN8, UEVLD, UFL1,
UGGT1, UGP2, UGT1A1, UHRF2, UNC119B, UPF2, UPF3A, UPF3B, UQCRB, USF3, USO1, USP1, USP15, USP21, USP24, USP25, USP32, USP34, USP37, USP47, USP48, USP49, USP53, USP7, USP8,
USP9Y, UTP15, UTP20, UTP3, VAMP3, VDAC1, VDAC3, VEGFC, VEZT, VIRMA, VKORC1L1, VPS13A, VPS13C, VPS36, VPS50, VWA8, WAC, WBP11, WBP4, WDFY3, WDHD1, WDR12, WDR26, WDR3, WDR43,
WDR75, WDR76, WDR82, WDR89, WNK1, WNT5A, WRN, WT1, WTAP, WWP1, XIAP, XPO1, XPO4, XPOT, XRCC5, XRN1, XRN2, YAF2, YAP1, YBX1, YME1L1, YTHDC1, YTHDC2, YWHAB, YWHAE,
YWHAG, YY1, ZBED3, ZBED6, ZBTB11, ZBTB18, ZBTB24, ZBTB26, ZBTB35, ZBTB37, ZBTB44, ZBTB6, ZBTB8A, ZC3H12C, ZC3H13, ZC3H15, ZC3H4, ZC3H6, ZC3H7A, ZC3H8, ZCCHC10, ZCCHC14, ZCCHC2, ZCCHC7, ZCCHC9,
ZCRB1, ZDBF2, ZFAND1, ZFC3H1, ZFHX3, ZFP14, ZFP30, ZFP62, ZFP90, ZFP91, ZFR, ZFTA, ZFYVE16, ZFYVE9, ZIM3, ZKSCAN8, ZMYM1, ZMYM2, ZMYM4, ZNF10, ZNF106, ZNF107, ZNF112, ZNF121, ZNF140,
ZNF146, ZNF175, ZNF184, ZNF189, ZNF197, ZNF212, ZNF214, ZNF217, ZNF222, ZNF226, ZNF227, ZNF23, ZNF24, ZNF260, ZNF266, ZNF267, ZNF268, ZNF28, ZNF280D, ZNF302, ZNF320, ZNF322, ZNF326, ZNF33A, ZNF33B,
ZNF347, ZNF35, ZNF367, ZNF37A, ZNF397, ZNF404, ZNF415, ZNF417, ZNF420, ZNF426, ZNF431, ZNF432, ZNF44, ZNF440, ZNF443, ZNF445, ZNF462, ZNF480, ZNF486, ZNF507, ZNF510, ZNF514, ZNF525, ZNF551, ZNF559,
ZNF561, ZNF562, ZNF564, ZNF570, ZNF587, ZNF587B, ZNF595, ZNF600, ZNF605, ZNF608, ZNF616, ZNF621, ZNF627, ZNF638, ZNF644, ZNF662, ZNF664, ZNF675, ZNF678, ZNF682, ZNF697, ZNF699, ZNF700, ZNF704, ZNF708,
ZNF713, ZNF721, ZNF724, ZNF732, ZNF736, ZNF737, ZNF738, ZNF740, ZNF749, ZNF761, ZNF770, ZNF776, ZNF780A, ZNF780B, ZNF791, ZNF799, ZNF808, ZNF813, ZNF816, ZNF823, ZNF827, ZNF84, ZNF841, ZNF844, ZNF845,
ZNF850, ZNF883, ZNF888, ZNG1E, ZNHIT6, ZRANB1, ZSCAN12, ZSCAN29, ZSWIM6, ZUP1, ZZZ3

Study: GSE235066
